TSPYL4
Homo sapiens, CM4AI KOLF21J CRISPRi Gene Perturbation Atlas, Harmonizome

Up-regulated genes (236):
CIMAP1B MEP1A RGCC TDRD1 GREP1 COX6A2 ZFP3 MISP NXPE4 DEPDC4 ETV2 TBXA2R TMEFF1 SLC2A2 CCN6 MYL10 VSX2 IGDCC3 SUMF2 DEF8 FAM153A CPHXL MAGEB17 TBL1XR1 OXGR1
GJA4 KRTAP5-9 HBE1 GMNN GJC2 ST18 ANKRD55 H4C12 GRAP2 TBX20 MEPE GPR135 CPB2 NBEA DRD2 XPNPEP3 KCP ANGPTL5 FBXO39 SPDYE2B B4GALNT2 SDSL LIPT1 FNDC1 OAS3
SUPT20HL1 STX7 MAPK6 GNG12 KCNS1 PXDC1 LPO HCRTR1 CIB4 IFT25 B4GALNT1 FRMPD1 GJA5 ZPLD1 LRRIQ4 TMEM86B ITGB7 SDC3 ZBTB25 ATXN2L DDN C7 IL25 HNF1A C11orf86
KLK3 RBM20 LIX1 SNAPC4 DNASE2B GPR141 HBZ CCND1 CATSPERH OLFML1 CCDC177 RAB20 OR51M1 ACSS2 ZNF480 CELF6 ARSF HK3 NEUROD1 HCN4 LMOD2 PCDHGB4 DLEU7 DEFB131B TMEM71
CKM GTF2H2C BTBD16 RXFP2 ATP5MGL TUBAL3 ELOA2 SIX6 TTC39C KRTAP12-1 IL12A CDC123 TMEM38B MS4A12 GALR2 LEP MCHR2 GSC SPAG8 CIAO3 TUBB8 OR4D2 SYNE3 WFDC1 GLYAT
GSTM5 ALOXE3 IGFLR1 FOSB OR4N2 CTXN2 DCDC2B CMPK2 IL2RB DAND5 HBA2 KCNK9 ADAM29 UTP20 PPP1R14D DRD3 MUS81 PTGDR DUSP29 SP5 ALDH3B1 RRAS STAT5A OR52H1 EDAR
MATN1 CHRND SLC2A5 THEM6 TLR5 GAB3 GP1BB AKR1B15 INAFM2 THAP12 KCNA6 CYLC1 LTB TEKT5 SNAI2 TMEM167A CLDN14 DRC7 OAZ2 DR1 SPDYE4 PRDM16 PI15 B3GNT3 ZIC4
OVOL3 FOXE3 TTLL2 PAG1 SULT1A3 R3HDML ACKR2 GPR68 RERGL CES3 ANKRD20A1 SELENBP1 FAM53A ANKRD62 SCGN ZSCAN21 ASPA TCN1 REELD1 TTC9B TBX18 FOLR1 BLNK CCL17 ALX4
EDN3 OR2J3 FPR1 GPC6 PANK1 C1D TEX19 RIBC2 KCTD20 LMOD3 KIF9 COX15 OTUD6A GSTT2B SOWAHB PRDM13 DNAAF8 FAM151A NOTUM SYT14 NRGN PRSS38 BRDT C11orf91 GBP6
CLEC4E EFTUD2 CX3CR1 CAPN9 SMIM45 OR52A5 EFCAB8 CCN5 SFSWAP COLEC10 TTLL13
